Gene set: BRD-K64568504
Species: Homo sapiens
Database: Harmonizome dataset LINCS L1000 CMAP Chemical Perturbation Consensus Signatures
Set type: small molecule perturbation
Association: gene-small molecule associations by differential expression of gene following small molecule perturbation
Measurement: gene expression by L1000 assay

Increased expression (51):
- CNGA1 (cyclic nucleotide gated channel subunit alpha 1)
- TGFBR2 (transforming growth factor beta receptor 2)
- GASK1B (golgi associated kinase 1B)
- KCNJ1 (potassium inwardly rectifying channel subfamily J member 1)
- EPAS1 (endothelial PAS domain protein 1)
- RPS6 (ribosomal protein S6)
- ZNF556 (zinc finger protein 556)
- GPR176 (G protein-coupled receptor 176)
- NEDD4L (NEDD4 like E3 ubiquitin protein ligase)
- SYF2 (SYF2 pre-mRNA splicing factor)
- TLR6 (toll like receptor 6)
- RPL6 (ribosomal protein L6)
- DIS3 (DIS3 exosome endoribonuclease and 3'-5' exoribonuclease)
- RPL14 (ribosomal protein L14)
- MAP3K7CL (MAP3K7 C-terminal like)
- UQCRH (ubiquinol-cytochrome c reductase hinge protein)
- PLA2R1 (phospholipase A2 receptor 1)
- HSPB6 (heat shock protein family B (small) member 6)
- RPRM (reprimo, TP53 dependent G2 arrest mediator homolog)
- PCDHGB6 (protocadherin gamma subfamily B, 6)
- CRHR1 (corticotropin releasing hormone receptor 1)
- ZNF227 (zinc finger protein 227)
- IL17A (interleukin 17A)
- HS2ST1 (heparan sulfate 2-O-sulfotransferase 1)
- TNFRSF10D (TNF receptor superfamily member 10d)
- PTPRN2 (protein tyrosine phosphatase receptor type N2)
- RMND1 (required for meiotic nuclear division 1 homolog)
- ADAMTS20 (ADAM metallopeptidase with thrombospondin type 1 motif 20)
- DEFA5 (defensin alpha 5)
- NOX3 (NADPH oxidase 3)
- UPK2 (uroplakin 2)
- RPL24 (ribosomal protein L24)
- UTY (ubiquitously transcribed tetratricopeptide repeat containing, Y-linked)
- CDH13 (cadherin 13)
- VPS50 (VPS50 subunit of EARP/GARPII complex)
- BUD31 (BUD31 spliceosome associated protein)
- RPL37 (ribosomal protein L37)
- STAMBPL1 (STAM binding protein like 1)
- TSPAN12 (tetraspanin 12)
- SOSTDC1 (sclerostin domain containing 1)
- CAMKMT (calmodulin-lysine N-methyltransferase)
- ABCA11P (ATP binding cassette subfamily A member 11, pseudogene)
- OSMR (oncostatin M receptor)
- SLC25A38 (solute carrier family 25 member 38)
- ELP4 (elongator acetyltransferase complex subunit 4)
- CA1 (carbonic anhydrase 1)
- RAD21L1 (RAD21 cohesin complex component like 1)
- DUSP9 (dual specificity phosphatase 9)
- ASB4 (ankyrin repeat and SOCS box containing 4)
- MALT1 (MALT1 paracaspase)
- SGSH (N-sulfoglucosamine sulfohydrolase)

Decreased expression (31):
- PAFAH1B1 (platelet activating factor acetylhydrolase 1b regulatory subunit 1)
- SUZ12 (SUZ12 polycomb repressive complex 2 subunit)
- HSD11B1 (hydroxysteroid 11-beta dehydrogenase 1)
- UBE3C (ubiquitin protein ligase E3C)
- RUFY3 (RUN and FYVE domain containing 3)
- CILP (cartilage intermediate layer protein)
- ELOVL5 (ELOVL fatty acid elongase 5)
- GNA11 (G protein subunit alpha 11)
- MYO15A (myosin XVA)
- MAP2K5 (mitogen-activated protein kinase kinase 5)
- ECHDC3 (enoyl-CoA hydratase domain containing 3)
- RUBCNL (rubicon like autophagy enhancer)
- GSTM5 (glutathione S-transferase mu 5)
- CHD9 (chromodomain helicase DNA binding protein 9)
- RHOT1 (ras homolog family member T1)
- SEZ6L2 (seizure related 6 homolog like 2)
- EDN1 (endothelin 1)
- COL5A3 (collagen type V alpha 3 chain)
- WASHC4 (WASH complex subunit 4)
- SFRP4 (secreted frizzled related protein 4)
- FAIM2 (Fas apoptotic inhibitory molecule 2)
- SLC5A6 (solute carrier family 5 member 6)
- EFR3A (EFR3 homolog A)
- RPL39L (ribosomal protein L39 like)
- TP53BP1 (tumor protein p53 binding protein 1)
- TNN (tenascin N)
- BTBD1 (BTB domain containing 1)
- IFT27 (intraflagellar transport 27)
- TDRD7 (tudor domain containing 7)
- CATSPERZ (catsper channel auxiliary subunit zeta)
- GRK6 (G protein-coupled receptor kinase 6)
